Gene set: AC-94-SN51_10uM
Species: Homo sapiens
Database: Harmonizome dataset NIBR DRUG-seq U2OS MoA Box Gene Expression Profiles
Description: Dose=10uM, US9815842, Example 21, MALT1 protease inhibitor targeting MALT1 (Novartis, 118540138)
Link: https://pubchem.ncbi.nlm.nih.gov/compound/118540138
Set type: drug perturbation
Association: gene-drug perturbation associations by differential expression of gene following drug perturbation
Measurement: gene expression by RNA-seq

Increased expression (11):
- MT2A (metallothionein 2A)
- UPP1 (uridine phosphorylase 1)
- PPDPF (pancreatic progenitor cell differentiation and proliferation factor)
- IL18 (interleukin 18)
- SMAGP (small cell adhesion glycoprotein)
- B4GALT5 (beta-1,4-galactosyltransferase 5)
- OCIAD2 (OCIA domain containing 2)
- HDAC5 (histone deacetylase 5)
- LPCAT1 (lysophosphatidylcholine acyltransferase 1)
- HRNR (hornerin)
- RNF145 (ring finger protein 145)

Decreased expression (43):
- ACTG1 (actin gamma 1)
- CLPTM1L (CLPTM1 like)
- SCD (stearoyl-CoA desaturase)
- FDFT1 (farnesyl-diphosphate farnesyltransferase 1)
- TPM1 (tropomyosin 1)
- ERG28 (ergosterol biosynthesis 28 homolog)
- CXCL14 (C-X-C motif chemokine ligand 14)
- ID1 (inhibitor of DNA binding 1)
- FADS2 (fatty acid desaturase 2)
- DHCR7 (7-dehydrocholesterol reductase)
- SH3D19 (SH3 domain containing 19)
- POTEF (POTE ankyrin domain family member F)
- BMP4 (bone morphogenetic protein 4)
- TMSB4X (thymosin beta 4 X-linked)
- KPNB1 (karyopherin subunit beta 1)
- MSMO1 (methylsterol monooxygenase 1)
- FSCN1 (fascin actin-bundling protein 1)
- TNNI3 (troponin I3, cardiac type)
- S100A10 (S100 calcium binding protein A10)
- SOX4 (SRY-box transcription factor 4)
- TAGLN (transgelin)
- QPRT (quinolinate phosphoribosyltransferase)
- TCP11L1 (t-complex 11 like 1)
- DHRS2 (dehydrogenase/reductase 2)
- LMBR1 (limb development membrane protein 1)
- PDGFRB (platelet derived growth factor receptor beta)
- C1orf198 (chromosome 1 open reading frame 198)
- GADD45B (growth arrest and DNA damage inducible beta)
- WNT11 (Wnt family member 11)
- PDXK (pyridoxal kinase)
- CNN2 (calponin 2)
- HMGCS1 (3-hydroxy-3-methylglutaryl-CoA synthase 1)
- ZNF404 (zinc finger protein 404)
- LCTL (lactase like)
- TRIM16 (tripartite motif containing 16)
- FOXS1 (forkhead box S1)
- LOC102724023 (glutamine amidotransferase class 1 domain containing 3B)
- CRYAB (crystallin alpha B)
- PPME1 (protein phosphatase methylesterase 1)
- LOXL4 (lysyl oxidase like 4)
- SERINC1 (serine incorporator 1)
- IDH1 (isocitrate dehydrogenase (NADP(+)) 1)
- MUSK (muscle associated receptor tyrosine kinase)
